Set: TGM2 KD human GSE23702 sample 743
Species: Homo sapiens
Database: Enrichr library Gene Perturbations from GEO
Study: GSE23702
Set type: genes differentially expressed after knockdown, knockout, mutation or overexpression of the named gene
Resource: http://www.ncbi.nlm.nih.gov/geo/

Up-regulated or higher (299):
ACAD11, ACTR3C, ADAM21, ADAM32, ADAM9, AFF2, AGK, AIG1, AKR1C3, ALKBH8, AMMECR1L, ANKRD18A, ANKRD45, AQP4-AS1, ARHGAP5, ARL4A, ARRDC4, ARSK, ASNS, BCAT1, BCL11A, BCO2, BCORP1, C8orf33, CA2,
CA5B, CACNA2D1, CAD, CAMKMT, CCDC122, CCDC169, CCDC171, CCDC196, CCDC59, CCDC66, CCP110, CCT6B, CD1B, CD200, CD48, CDK6, CHRNA5, CLDN24, CLIP4, CMSS1, COX11, CPA3, CRY1, CRYBG1, CSGALNACT2,
CYP1A1, CYP2R1, CYP4Z2P, DCUN1D4, DDIT3, DDX4, DHX33, DLEU1, DLEU2L, DNAJC19, DOCK10, DPY19L2, E2F5, EHBP1, ENAH, EPB41L4A-AS1, EXOC6B, EXTL2, FAM86B1, FAM86C1P, FARSB, FDXACB1, FER1L6-AS2, FERMT1, FGF7P6,
FLJ36840, FLJ42627, GABRB1, GABRG1, GABRR3, GALNT3, GJA1, GK2, GPT2, GRB10, GTPBP10, HACE1, HEPHL1, HNF1A-AS1, HNRNPCL1, HOMER1, HOXB9, HRH1, HSPA4L, HYAL4, IFNA10, IFNA21, IFT57, IGF2BP2, IL31RA,
IRAK1BP1, JAG1, KIF21A, KIR2DL2, KLF7, KRT34, KRT6B, LAMC1, LCE2D, LDHC, LGALS13, LIAS, LINC01602, LINC02901, LIPI, LOC100129345, LOC100130691, LOC100134868, LOC100506571, LOC100506990, LOC100507388, LOC149373, LOC439938, LOC440173, LOC441233,
LOC51145, LOC645188, LRRIQ3, LYZL1, MAP9, MAPKAPK5-AS1, MBTD1, MDM4, METAP1D, MFAP4, MIP, MIR101-1, MIR101-2, MIR137, MIR190A, MIR19B1, MIR302B, MIR34C, MIR600HG, MIR646HG, MIX23, MNDA, MRPL39, MRPS31P5, MRTO4,
MS4A3, MSTN, MTHFD1L, MTX2, MYO9A, NAF1, NARS2, NCR3LG1, NDUFAF2, NLN, NME5, NPY4R, NR3C2, NSUN6, OCR1, OR13C9, OR1S2, OR2M2, OR4C46, OR4D10, OR4L1, OR5H6, OR8B12, OSBPL1A, OTUD6B,
PAG1, PALS2, PAPSS1, PARGP1, PDC, PDCD1LG2, PDE1A, PEX2, PGAP1, PGM3, PHGDH, PHKA1, PIBF1, PMAIP1, POPDC2, PRAMEF2, PROK2, PSAT1, PSG2, PTPDC1, PTPN13, PWAR6, RAB27B, RAB3IP, RAVER2,
RFX3, RPF2, RPGRIP1L, RPUSD2, RTKN2, RXYLT1, RYR2, SACS, SCAMP1, SCEL, SCN1A, SEMA3A, SENP7, SEPTIN14, SLC16A10, SLC16A4, SLC1A4, SLC22A15, SLC25A15, SLC27A2, SLC29A4, SLC35B3, SLC35D1, SLC38A1, SLC44A5,
SLC7A11, SLC7A2, SLC7A5, SLC9B2, SLCO1B3, SMG1P3, SNHG12, SNORA36C, SNORD115-2, SNORD115-23, SNORD115-28, SNORD116-13, SNORD116-19, SNORD116-6, SNORD13P1, SNORD52, SNORD53, SNORD63, SNORD78, SNTN, SOHLH2, SPDYE3, SPMIP11, SPRED1, SRD5A3,
STAP1, STRBP, SUPT20HL2, TAF1A, TAF4B, TAS2R31, TAS2R4, TBL1X, TCN1, TCTN1, TFPI, TIMM8A, TLR3, TMEM106B, TMEM144, TMEM225, TMEM267, TMOD4, TMX4, TPCN1, TRIB3, TRMT11, TRMT13, TSHB, TTC27,
TUBE1, TUBGCP5, UBXN8, UGGT2, UGT2B10, VLDLR, VPREB1, WDR59, XPOT, ZC3H8, ZFP62, ZNF146, ZNF28, ZNF286A, ZNF483, ZNF529, ZNF566, ZNF607, ZNF667-AS1, ZNF677, ZNF705A, ZNHIT6, ZPBP2, ZRANB3

Down-regulated or lower (301):
ACKR2 ACSS2 ADAM18 ADAM19 ADGRE2 ADGRE3 ADH1A AMPD3 ANXA2P2 AOC1 APOBEC3H AQP9 ARHGAP30 ARHGAP6 ATL1 ATOH8 B3GALT1 BATF2 BCL2A1 BCL3 BCL6 BIN3 BMP2 BMP8A BTG2
C3AR1 C5AR1 CAPG CAPS2 CASQ2 CCL22 CCL24 CCL4 CCL4L1 CCL4L2 CCR1 CCRL2 CD101 CD177 CD274 CD300C CD300LB CD44 CD74 CD82 CD86 CD93 CEACAM1 CEP170P1 CFAP97D1
CFP CLC CR1 CR1L CSF1R CSF2RB CSPG4P5 CSRNP1 CX3CR1 CXCL10 CXCL8 CXCR5 CYP4F2 CYP4F3 CYP7B1 CYSLTR2 CYTH1 CYTH4 DAAM2 DAPK2 DCSTAMP DDX60 DDX60L DEFA3 DEFA4
DEFB131A DEFT1P2 DNAJA1P5 DPY19L2P1 DTX2 EFCAB10 EHD1 EIF1B EMP1 ERP27 ERVV-1 FAM153CP FAM20C FAM27E5 FBN1 FCER1G FCGR2B FFAR2 FFAR3 FFAR4 FHIP1A FLJ27255 FLJ34521 FLT1 FOLH1
FPR2 FTHL17 GBP4 GHRL GIMAP2 GIMAP6 GM2A GPAT3 GPR34 GPRASP3 GRAMD1C HERC5 HK3 HMX3 HSP90AA6P ICAM1 ID2 IFI6 IFIH1 IFIT1 IFIT2 IFIT3 IFIT5 IFITM10 IL10RA
IL16 IL1A IL1B IL6R IRF6 ITGA6 ITGAM ITGAX ITGB3 JAML KCNH4 KCNK1 KIAA0513 KRT37 LACC1 LCE1B LFNG LGALS9 LGALS9C LILRA5 LINC00326 LOC100034248 LOC400965 LOC442028 LOC654342
LOC727924 LRRC25 LRRK2 LRTM1 LSP1 MAFB MAGEE2 MARCHF2 METRNL MIR126 MIR142 MIR431 MIR517C MIR99A MMP8 MOB3C MPEG1 MRPL49 MSANTD1 MYD88 MYL6 NBEAL2 NCF2 NFKBIA NLRC4
NLRP11 NQO2 NRP1 NXF5 OAS1 OAS2 OAS3 OR14I1 OR1L6 OR1L8 OR6N1 OR8H1 OR9I1 OTC P2RY13 PADI4 PARP14 PARP9 PCDHA10 PGA3 PHLDA1 PIK3R3 PIM1 PITPNC1 PLAAT4
PLEKHA3 PLEKHO2 PLXNA2 PLXNB2 POR PP13004 PPP1R16B PRR32 PSME2 PTGES PTGS1 PXN RBMY2EP RCN3 REDIC1 RFLNB RGS2 RHBDL3 RNF213 RNU5A-1 RPL34-DT RSAD2 S100A4 S100A8 S100B
SAMD9 SAMD9L SCNN1G SDS SELL SELP SEMA6B SEMA7A SERPINA1 SERPINB2 SEZ6L SGK1 SH3RF1 SH3TC2 SIGLEC1 SIGLEC12 SIGLEC16 SIGLECL1 SLA2 SLAMF7 SLC15A3 SLC16A13 SLC25A20 SLC2A6 SLC4A10
SLC6A8 SLFN12 SLFN5 SLPI SMARCD3 SMCO4 SMIM21 SMPD1 SNHG28 SNORA70F SNORD115-31 SNORD115-41 SPATA25 SPP1 SPX SSTR5 STAT1 STAT2 TDRD7 TGM2 THBS1 TIMP1 TLCD4 TLR1 TM4SF19
TMEM229A TMSB10 TNF TNFAIP2 TNFAIP6 TNFRSF9 TNFSF10 TNIP1 TRAPPC14 TRGV7 TST TYROBP UBA7 UBD USP18 USP41P VSIG4 WSB2 XAF1 ZNF225 ZNF385A ZNF675 ZNF702P ZNF716 ZNFX1
ZYX
